Organism: Homo sapiens
Source: Enrichr library LINCS L1000 Chem Pert
Set type: genes differentially expressed after treatment with a drug or compound
Resource: https://clue.io/

Up-regulated or higher (59):
- ACADVL (acyl-CoA dehydrogenase very long chain)
- AGL (amylo-alpha-1,6-glucosidase and 4-alpha-glucanotransferase)
- AKR1C3 (aldo-keto reductase family 1 member C3)
- ALCAM (activated leukocyte cell adhesion molecule)
- ATF3 (activating transcription factor 3)
- ATP6V1A (ATPase H+ transporting V1 subunit A)
- CD36 (CD36 molecule (CD36 blood group))
- CD69 (CD69 molecule)
- CFD (complement factor D)
- CFH (complement factor H)
- CILP (cartilage intermediate layer protein)
- CLDN10 (claudin 10)
- COL3A1 (collagen type III alpha 1 chain)
- COL9A3 (collagen type IX alpha 3 chain)
- CSTA (cystatin A)
- CXCL2 (C-X-C motif chemokine ligand 2)
- CYB5A (cytochrome b5 type A)
- DUSP1 (dual specificity phosphatase 1)
- EDNRB (endothelin receptor type B)
- EGR1 (early growth response 1)
- F8 (coagulation factor VIII)
- FABP4 (fatty acid binding protein 4)
- FOS (Fos proto-oncogene, AP-1 transcription factor subunit)
- FOSB (FosB proto-oncogene, AP-1 transcription factor subunit)
- FXYD2 (FXYD domain containing ion transport regulator 2)
- G0S2 (G0/G1 switch 2)
- GMDS (GDP-mannose 4,6-dehydratase)
- GSTA1 (glutathione S-transferase alpha 1)
- HLA-DQA1 (major histocompatibility complex, class II, DQ alpha 1)
- HOXC6 (homeobox C6)
- HSD17B4 (hydroxysteroid 17-beta dehydrogenase 4)
- IER3 (immediate early response 3)
- IGF1 (insulin like growth factor 1)
- IGFBP2 (insulin like growth factor binding protein 2)
- JUN (Jun proto-oncogene, AP-1 transcription factor subunit)
- KAT2B (lysine acetyltransferase 2B)
- KLF2 (KLF transcription factor 2)
- MAB21L2 (mab-21 like 2)
- NFKBIA (NFKB inhibitor alpha)
- NPY1R (neuropeptide Y receptor Y1)
- NTS (neurotensin)
- PCK1 (phosphoenolpyruvate carboxykinase 1)
- PLS1 (plastin 1)
- PLS3 (plastin 3)
- PNMA2 (PNMA family member 2)
- POSTN (periostin)
- SCNN1A (sodium channel epithelial 1 subunit alpha)
- SERPINE2 (serpin family E member 2)
- SPP1 (secreted phosphoprotein 1)
- SRPX (sushi repeat containing protein X-linked)
- STEAP1 (STEAP family member 1)
- SURF1 (SURF1 cytochrome c oxidase assembly factor)
- TMEM176A (transmembrane protein 176A)
- TUBB2A (tubulin beta 2A class IIa)
- TXNL4A (thioredoxin like 4A)
- UGT2B28 (UDP glucuronosyltransferase family 2 member B28)
- WIF1 (Wnt inhibitory factor 1)
- ZFP36 (ZFP36 zinc finger CCCH-type)
- ZSCAN18 (zinc finger and SCAN domain containing 18)

Down-regulated or lower (66):
GPRC5A, ADM, SPOCK1, TFAP2A, MYC, ADO, JCHAIN, MAT2A, GADD45A, DUSP4, NRIP1, WEE1, NFIL3, CDCA4, SOX4, HERPUD1, ZNF22, CELF2, PLAGL2, TIPARP, FASTKD5, BASP1, GSDME, RPP38, HES1,
IGKV4-1, GATA3, IRS2, MMP1, FEM1B, ZMIZ1, CCNF, CDC42EP3, FXYD3, DKK3, SLC7A11, KEAP1, SNAP25, SOX9, BMP2, RAP2B, BAMBI, EIF5, CLP1, ID2, RBM15, ZNF217, POLR1C, DDIT4, ID1,
TBX3, DNAJB1, NET1, HMOX1, NEFH, TRAF3IP2, IER5, MDK, PSD3, ZFP36L2, CDC42EP4, TFB2M, NGDN, NEDD9, CDKN1B, TUBA4A

Gene list: LJP005 SKBR3 3H-PF-431396-10
